# Genes Changed In Sst/Npy-expressing Interneurons Of zQ175DN Vs WT PMID32681824

Organism: Mus musculus
Source: Enrichr library HDSigDB Mouse 2021
Set type: gene signatures collected for Huntington's disease research
Resource: https://www.hdinhd.org/

Genes (753):
Abat, Abcb7, Abhd18, Abhd6, Acbd5, Actr2, Adam22, Adamts10, Adamts6, Adarb1, Adcy5, Adcy8, Adgrb3, Adk, Aebp2, Afap1, Aff2, Afg2a, Aftph, Agfg2, Ago1, Ahctf1, Ahcyl2, Ahi1, Aig1,
Ak5, Akap11, Akap9, Akt3, Alk, Ank1, Ankhd1, Ankrd12, Ankrd44, Ano4, Ap1ar, Ap2a2, Apc, Ar, Arb2a, Arhgap17, Arhgap26, Arhgap44, Arhgef1, Arhgef12, Arhgef7, Arhgef9, Arid5b, Arnt2, Arpc1a,
Asb8, Astn1, Atad2b, Atf2, Atg2a, Atp1b1, Atp2b2, Atp6v0b, Atp9b, Atpaf1, Atrn, Atxn1, Atxn10, B3galt1, B3gat3, Babam2, Basp1, Baz1b, Bcr, Birc6, Brd1, Brinp2, Btbd9, Btf3l4, Btrc,
C2cd3, C2cd5, Cacna1b, Cacna1c, Cacna1d, Cacna1e, Cacna2d1, Cacnb3, Cacng3, Cacng4, Cadm1, Cadm2, Cadps2, Camk2a, Camk2b, Camk2d, Camk2n1, Camkk2, Camkmt, Camkv, Carmil1, Cask, Cbx5, Ccdc85a, Ccdc88a,
Ccny, Ccser1, Cdc37l1, Cdc42se2, Cdh10, Cdh11, Cdh13, Cdh18, Cdh9, Cdk11b, Cdk19, Cdkl1, Cdkl5, Celf4, Cep112, Cept1, Chd1, Chd2, Chd4, Chd6, Chsy3, Cit, Clasp2, Clstn2, Cnot1,
Cnot4, Cntn1, Cntn2, Cntn4, Cntn5, Cntnap3, Col25a1, Colec12, Copg2, Cox6a1, Cpeb1, Cpeb3, Cpeb4, Cplx1, Cpne4, Cpne5, Cpne8, Csmd1, Csmd3, Cst3, Ctdspl, Ctr9, Cuedc1, Cul3, Cul5,
Cyfip1, Cyfip2, Dagla, Dapk1, Dcaf17, Dcaf5, Dctn4, Ddx1, Ddx39b, Dennd1a, Dennd1b, Dennd5b, Dennd6a, Dgkb, Dgke, Dgkg, Diaph2, Dlc1, Dlgap2, Dlst, Dmxl2, Dnaja3, Dnajc7, Dnm3, Dot1l,
Dpp10, Dpyd, Dpysl2, Drd1, Dscam, Dstyk, Dtd1, Dtnb, Dzank1, Ecsit, Eda, Eef1a2, Eef2k, Eefsec, Ehmt1, Eif2b4, Eif4g3, Eif5b, Elapor2, Elmo1, Emc4, Enox1, Enox2, Ep400, Epb41l1,
Epha10, Epha4, Epha5, Epha6, Epm2a, Erc1, Eri3, Ero1a, Erp44, Evi5, Evl, Exoc5, Ext1, Ezh1, Faf1, Faf2, Fam120c, Fam13c, Fam168a, Fam193a, Farp1, Fbrsl1, Fbxl20, Fbxw7, Fbxw8,
Fer, Fgd4, Fgf12, Fgf13, Fhit, Fkbp5, Flot2, Flrt2, Focad, Foxn3, Foxp1, Frmpd3, Frmpd4, Fstl5, Fubp1, Fus, Fxyd6, Gaa, Gab3, Gabrb2, Galnt11, Galnt17, Galnt18, Galntl6, Garem1,
Gdpd1, Gfpt1, Ggps1, Ggt7, Gipc2, Gkap1, Glmn, Gls, Glud1, Glyr1, Gnal, Gnao1, Gnb1, Gnptg, Gns, Golm2, Gpatch8, Gpm6a, Gramd1b, Grb2, Grik1, Grik4, Grin2a, Grin2b, Grk3,
Grk5, Grm1, Grm5, Grm7, Gsk3b, Gspt1, Gtf3c1, Gulp1, Gys1, Hap1, Hdac3, Hdac9, Heatr6, Herc2, Herc4, Hibadh, Hipk2, Hivep2, Hlcs, Hmgcll1, Hmgcr, Hmgn1, Hnrnpa2b1, Homer1, Hs2st1,
Hs3st2, Hs3st4, Hs6st3, Hspa8, Htt, Ide, Igf1r, Igsf21, Il1rapl1, Il1rapl2, Ino80d, Inpp4a, Iqsec1, Iqsec3, Itpr1, Jakmip1, Jph4, Kansl1, Kansl3, Kcnab1, Kcnb1, Kcnc3, Kcnip3, Kcnip4, Kcnmb2,
Kcnq2, Kctd16, Kctd8, Kdm1a, Kdm3b, Kdm4c, Kdm5c, Kdm6a, Kif13a, Kif1b, Kif3c, Kifap3, Kirrel3, Klf7, Klf8, Klhdc10, Klhl29, Kmt5b, L3mbtl4, Large1, Larp1, Larp4b, Lcor, Ldah, Lgals8,
Lmtk3, Lnpep, Lonp2, Lonrf2, Lrba, Lrp1b, Lrrc49, Lrrc4c, Lrrtm3, Lrrtm4, Luc7l3, Luzp2, Ly6h, Macf1, Magi2, Map3k13, Map4, Map4k3, Map4k5, Mapt, Mbd5, Mbnl1, Mcc, Mctp1, Mdh1,
Me3, Med12l, Med13l, Med27, Mef2a, Megf8, Meis2, Mfap3, Mgat4c, Mgat5, Mical3, Micu1, Miga1, Mink1, Mkln1, Mphosph9, Msantd2, mt-Co1, mt-Cytb, Mtcl1, Mtus2, Myo1c, Myo9b, Myt1l, Naa35,
Nalcn, Nav2, Nbas, Nck2, Ncor1, Ndfip2, Negr1, Nek9, Nelfb, Nexmif, Nfasc, Nipbl, Nkain3, Nktr, Nlgn1, Nlk, Nmnat2, Nmt2, Nnat, Nova2, Npy, Nr2c2, Nrf1, Nrg1, Nrg3,
Nrip1, Nsf, Nt5c2, Ntm, Ntn1, Ntng1, Ntrk3, Nufip2, Nup214, Nxpe4, Nxph1, Olfm2, Opcml, Orc4, Orc5, Otof, Otud7b, Oxr1, Pabpc1, Pafah1b1, Pak3, Parp11, Parp8, Pbx1, Pcbp3,
Pcdh11x, Pcdh17, Pcdh7, Pcdh9, Pcgf5, Pclo, Pcp4, Pcsk1n, Pde4a, Pdhb, Pds5a, Pdzd4, Pdzd8, Penk, Pfkp, Phactr1, Phactr2, Phactr3, Phc2, Phf1, Phip, Pi4ka, Pik3c2a, Pik3ca, Pip4k2a,
Pitpna, Pitpnc1, Pkig, Pkp4, Plcl2, Plekha6, Plppr5, Plxna4, Pnisr, Pnkd, Pnrc1, Podxl2, Ppp1cb, Ppp1r12a, Ppp1r14c, Ppp2r2c, Ppp2r2d, Ppp2r5e, Ppp3ca, Ppp4r4, Ppp6r3, Prickle2, Prkacb, Prkag2, Prpf40a,
Prrc2b, Prrc2c, Prune2, Psip1, Psmb7, Psmd14, Ptk2, Ptpn1, Ptpn12, Ptpn5, Ptpra, Ptprg, Ptprj, Ptprm, Ptprr, Pum2, Pura, Pus7, Pxk, Rab11a, Rab27b, Rab3b, Rab3c, Rab3gap1, Rabgap1,
Rabl6, Rala, Ranbp17, Rarb, Rasa1, Rasa2, Rasgef1a, Rasgef1b, Rbfox1, Rbfox3, Rbm28, Rbm6, Rbms3, Reep1, Reep5, Rgs7, Rgs7bp, Rgs9, Rheb, Rhot1, Ric8b, Rims4, Ripor2, Rmdn1, Rnf169,
Rnf214, Rnpep, Rnpepl1, Robo1, Robo2, Rora, Rpgr, Rps6ka2, Rps6ka3, Rsrp1, Rtf1, Rtl4, Rufy1, Rufy3, Runx1t1, S100pbp, Samd12, Samtor, Scaf11, Scamp2, Scarb2, Scmh1, Scn2a, Scn3a, Scn9a,
Scrn1, Sdha, Sec61a2, Sel1l, Selenot, Sema6d, Senp5, Senp7, Sertad2, Setd3, Sfmbt2, Sgce, Sh3gl1, Sh3gl2, Sh3glb1, Sh3rf1, Sh3rf3, Shtn1, Siah3, Sipa1l1, Sipa1l3, Slain2, Slc12a5, Slc1a1, Slc22a17,
Slc24a2, Slc24a5, Slc2a3, Slc30a5, Slc30a7, Slc35f1, Slc35f3, Slc3a2, Slc4a7, Slc7a6, Slc8a3, Slmap, Smarca2, Smg6, Snap25, Sntb2, Sntg1, Snx10, Snx21, Snx3, Snx32, Snx4, Son, Sorbs1, Sorcs1,
Sorcs2, Spock3, Sppl3, Spred3, Sptan1, Sptb, Sptbn1, Srrm2, Sst, Ssu72, St3gal3, St3gal4, St6galnac5, Stau2, Stk39, Stmn3, Stx16, Stx18, Stxbp1, Susd4, Swt1, Syn2, Syn3, Syne1, Syt14,
Syt16, Sytl5, Taf15, Taf6, Tanc2, Tango2, Taok1, Taok3, Tbc1d23, Tbc1d24, Tbc1d30, Tbc1d9, Tbck, Tdrd3, Tenm1, Tenm4, Terf1, Tet3, Tex9, Thoc7, Thrb, Thsd7a, Tia1, Timmdc1, Tln2,
Tmcc1, Tmem130, Tmem179, Tmod2, Tnik, Tnks2, Tnr, Tnrc6a, Tnrc6c, Tox, Traf6, Trappc9, Trim3, Trim33, Trpc5, Trpc7, Trpm3, Tsc2, Tshz2, Tspan7, Ttc14, Ttc3, Ttr, Txndc11, U2af1,
U2surp, Ubac2, Ubb, Ube2e2, Ube2h, Ube2v2, Ubn2, Ubr1, Ubr3, Ubr5, Ubxn7, Uhrf2, Ulk2, Unc79, Upp2, Uqcc1, Usp14, Usp15, Usp40, Usp45, Vmp1, Vps13b, Vstm2a, Vwa5b2, Vwa8,
Wdfy3, Wdr45b, Wdr47, Wdtc1, Wipf3, Wnk1, Wwc1, Wwox, Xkr6, Xpr1, Xrn1, Xrn2, Yes1, Zc3h13, Zc3h15, Zc3h6, Zcchc12, Zdhhc14, Zdhhc17, Zdhhc20, Zeb1, Zfr, Zmat4, Zmiz1, Zmym2,
Znrf1, Zranb2, Zswim5

Study: PMID:32681824
